Organism: Homo sapiens
Source: Enrichr library Kinase Perturbations from GEO
Set type: genes differentially expressed after knockdown, knockout, mutation or overexpression of the named gene
Resource: http://www.ncbi.nlm.nih.gov/geo/

Up-regulated or higher (300):
ABCA3, ACADVL, ACO2, ACOT9, AIRE, AK3, ALDOB, AMACR, ANKRD39, ANXA6, AOC1, APOF, ARHGAP19, ARHGAP26, ARPP21, ARRB1, ASAH2, ASCC1, ASPA, ATOH8, ATP6V0E2, ATP6V1G2, AZGP1, B4GALNT2, BCL7B,
BCS1L, BKGD, BMP2, BMP7, BOC, BSN, C1QTNF12, C9orf50, CA5A, CABCOCO1, CAPN11, CASP6, CASP7, CBX5, CCDC33, CCDC57, CCNI, CD180, CD8B, CDH8, CELF3, CENPA, CENPM, CFAP20DC, CFAP68,
CHMP7, CHN2, CHPT1, CHST2, CNOT4, CNOT7, COG8, COL4A3, COP1, COQ8A, CORO6, CPSF2, CPT1A, CPT2, CREB3L3, CROT, CRTC3, CRYAB, CRYBA4, CSF2RA, CTNNBL1, CTSF, CXADR, CYP17A1, CYP20A1,
CYP2C8, CYP3A5, DBX1, DCAKD, DCT, DDHD1, DGUOK, DNAJC12, DOP1B, DPP4, DPP8, DRAM2, DUOXA2, ECH1, EDEM3, EDF1, EEFSEC, EMILIN1, EPCAM, F10, FABP9, FAH, FAM131B, FAS, FAT1,
FBLN7, FBXO9, FIG4, FXR2, G6PC3, GAS2L1, GATM, GBE1, GBP6, GFM2, GGACT, GHR, GLO1, GLTP, GNA11, GNA13, GNA14, GNG4, GP2, GPI, GPR180, GRPEL1, GTSE1, H3C4, HACD1,
HCFC1, HGD, HINT3, HPCA, HS1BP3, HYAL2, IDH1, IDH3G, IRS2, IRX1, ITFG1, ITGA7, ITGAX, ITIH3, ITLN1, ITM2B, KALRN, KANK1, KCNA3, KCNIP3, KCTD17, KIF11, KIF13A, KIFC3, KLRB1,
KMT2E, LAMB1, LDHB, LIPH, LLGL1, LOXL2, LPGAT1, LRG1, LRWD1, LSM2, LTB, LY6D, MAN2B1, MAP2K7, MAPRE3, MARCHF2, MASP2, MBNL1, MDH1, METTL5, MIDN, MKRN2, MORC4, MPC1, MRTFB,
MSX2, MTMR1, MUC13, MUC6, MYADML2, MYH10, NCAPD3, NDUFA6, NDUFB8, NEB, NFE2L2, NPY1R, NUDT7, OAT, ONECUT1, P2RX5, PANK1, PAPSS2, PCBD1, PCDHB7, PDCD6, PDE4DIP, PEX19, PFKFB3, PHYH,
PIGR, PIH1D1, PIK3R1, PILRA, PLB1, POC5, POMP, POP4, PPAN, PRSS23, PSMB9, PYGL, QKI, RAC3, RAD23A, RALB, RARRES2, REPS1, RMC1, RMND5B, ROBO1, RP9, RPS6KA1, RRAGA, RSPH3,
RSU1, RYR1, S1PR2, SAA2-SAA4, SALL3, SANBR, SCARB1, SCARB2, SCLY, SEL1L, SEMA3C, SEMA4B, SEMA6C, SENP2, SERPINA6, SERPINB9, SERPINI2, SGCB, SIGIRR, SIRT3, SIX6, SLC24A2, SLC27A2, SLC37A2, SLC37A4,
SLC38A4, SLC45A2, SLITRK1, SLPI, SMARCE1, SMIM20, SPATC1, SRP9, SRRD, ST7, STARD10, STPG4, SULT1C3, SUMO3, TCEANC2, TEAD4, TESK1, TINAG, TJP3, TMEM178A, TMEM217, TMTC4, TMUB2, TNNT2, TPST2,
TRABD, TRAK1, TRIM16, TRIM7, TRIM71, TSPAN9, UBD, UBE2D3, UBLCP1, UGT2B17, UGT2B28, ULK2, UNC5B, USP10, USP25, VAV1, VCL, VNN1, WBP1, YPEL1, ZFAND2B, ZMYND11, ZNF148, ZNF397, ZP3

Down-regulated or lower (300):
ABCB11, ABL2, ACBD3, ACOT11, ADAM7, ADI1, ANKRD11, APRT, ARF5, ARIH2, ARL8A, ARPC4, ASCC2, ASPSCR1, ATG12, ATG7, ATP6V0D1, ATP6V1C1, BACC1, BAK1, BLTP3B, BORCS5, BORCS6, BRD2, BTF3,
C9orf72, CACNA1S, CACNA2D1, CAP1, CASC3, CCDC137, CCDC9, CCL19, CD274, CDC42SE2, CDYL, CEP162, CFLAR, CHCHD5, CHCHD7, CIAO2B, CIRSR, CKS2, CLCN5, CLIC1, CMTM5, CNDP2, CNOT11, COMMD2, COPS7A,
COQ10B, CRKL, CTH, CYRIB, DCAF7, DDX18, DDX47, DDX52, DDX56, DHRS1, DTYMK, DUSP1, DYNLL1, EAF1, EBNA1BP2, ECD, EEA1, EEF2, EIF2AK1, EIF4A3, EIF4E, ELOF1, EPG5, EPS8L3, ERN1,
EXOSC4, FBL, FBXW11, FIS1, FN3K, FOXO1, FRRS1, FST, FYRD1, GABARAPL2, GAS1, GATAD2A, GCM1, GET4, GNB1L, GPD2, GRIN2B, GRWD1, GTF2F1, GTF2H1, GTF2IRD1, H1-0, HMGA1, HOXD8, HPX,
HSDL1, HSPA5, HSPH1, HYLS1, IFRD1, IFT172, IGSF3, INF2, IQGAP1, IRF5, ITPA, JCAD, JPT2, KHDC4, KHSRP, KIAA1217, KLHDC4, KLHL25, KPNB1, KRAS, LHX9, LLPH, LMBR1, LOC101928761, LPAR4,
LRIG1, LRP2, LRP5, LRRC58, LRRC59, LSM1, LSM12, LSM8, LTO1, LYAR, MAN1A1, MAPK14, MARCHF7, MCM10, MCPH1, MKNK2, MMP7, MOAP1, MRPL28, MRPL32, MRPL52, MRPL9, MRTO4, MSMO1, MYBBP1A,
NAIF1, NDUFAF8, NECTIN4, NEDD1, NF1, NFKBIB, NIP7, NKIRAS2, NME1, NMT2, NOP14, NOP58, NR2E1, NSUN2, NUP42, OGT, OLA1, ORMDL3, OTOG, PABPC4, PAFAH1B1, PANK4, PCF11, PDIA4, PDIA6,
PDRG1, PELP1, PES1, PHAX, PHB2, PHGDH, PIBF1, PIEZO2, PIK3CB, PIN1, PLA2G12A, PMFBP1, PMM1, POLR1D, POLR1F, POLR3D, PPA1, PPAT, PPIF, PPM1F, PPME1, PPP1R10, PPP6R3, PRKAR1A, PRKCI,
PROSER1, PRUNE2, PRXL2C, PSAT1, PSME3, PSPH, PTBP3, PTPN14, PURB, PUS1, PWP1, PXDC1, QTRT1, RAB35, RABGGTA, RABIF, RARB, RASSF1, RBBP7, RC3H2, RELA, RHBDD1, RHCG, RIN1, RIPOR2,
RNF7, RPS18, RPS19BP1, RPS25, RPSA, RRP7A, RSL1D1, RTKN, RTN4, SDC1, SF3B3, SFMBT1, SIRT4, SLC15A3, SLC29A1, SLC39A10, SLC7A5, SLC7A6OS, SLK, SMAD2, SMARCC2, SMOX, SNRPD1, SNRPD2, SOCS7,
SP1, SPECC1L, SPEG, SPNS1, SRFBP1, SSR1, ST6GALNAC1, TBC1D1, TBPL1, TEAD2, TEX30, TFE3, TGIF1, THAP12, THOC3, TIRAP, TMEM128, TMEM209, TMEM68, TMX4, TOM1, TOPORS, TOR3A, TOX4, TPT1,
TRAF4, TRAPPC5, TRIP11, TTC14, TTLL4, TUBB3, TUBB6, U2AF2, UBE2G2, UBFD1, UCHL3, UQCC1, USP48, UTP4, VIPR2, VPS50, WIPI2, WNT5B, WNT9B, YKT6, YY1, ZBTB4, ZNF143, ZNF512, ZW10

Gene set: MET_knockout_249_GDS3148
Study: GDS3148
